Organism: Homo sapiens
Source: Harmonizome dataset CMAP Signatures of Differentially Expressed Genes for Small Molecules
Set type: small molecule perturbation
Association: gene-small molecule associations by differential expression of gene following small molecule perturbation
Measurement: gene expression by microarray

Increased expression (100):
- ABCC3 (ATP binding cassette subfamily C member 3)
- AKR1C1 (aldo-keto reductase family 1 member C1)
- AKR1C2 (aldo-keto reductase family 1 member C2)
- ARL2BP (ARF like GTPase 2 binding protein)
- ARSD (arylsulfatase D)
- ASNS (asparagine synthetase (glutamine-hydrolyzing))
- B3GALT4 (beta-1,3-galactosyltransferase 4)
- BCL2 (BCL2 apoptosis regulator)
- BCL6 (BCL6 transcription repressor)
- CBLB (Cbl proto-oncogene B)
- CCNG2 (cyclin G2)
- CCNJ (cyclin J)
- CDKN1C (cyclin dependent kinase inhibitor 1C)
- CEP68 (centrosomal protein 68)
- CHAC1 (ChaC glutathione specific gamma-glutamylcyclotransferase 1)
- CLN6 (CLN6 transmembrane ER protein)
- CLUHP3 (CLUH pseudogene 3)
- CPZ (carboxypeptidase Z)
- CSF1 (colony stimulating factor 1)
- CTNS (cystinosin, lysosomal cystine transporter)
- CYP1B1 (cytochrome P450 family 1 subfamily B member 1)
- DDIT3 (DNA damage inducible transcript 3)
- DDIT4 (DNA damage inducible transcript 4)
- DNAJB9 (DnaJ heat shock protein family (Hsp40) member B9)
- DSC2 (desmocollin 2)
- DUSP10 (dual specificity phosphatase 10)
- DVL2 (dishevelled segment polarity protein 2)
- FCMR (Fc mu receptor)
- FLJ22184
- FTH1 (ferritin heavy chain 1)
- GK (glycerol kinase)
- GPATCH3 (G-patch domain containing 3)
- GRB10 (growth factor receptor bound protein 10)
- GULP1 (GULP PTB domain containing engulfment adaptor 1)
- HDAC9 (histone deacetylase 9)
- HERPUD1 (homocysteine inducible ER protein with ubiquitin like domain 1)
- HHAT (hedgehog acyltransferase)
- HMOX1 (heme oxygenase 1)
- IDS (iduronate 2-sulfatase)
- IFIT2 (interferon induced protein with tetratricopeptide repeats 2)
- IFIT3 (interferon induced protein with tetratricopeptide repeats 3)
- INSIG1 (insulin induced gene 1)
- IRS2 (insulin receptor substrate 2)
- KLF3 (KLF transcription factor 3)
- KLHL24 (kelch like family member 24)
- LDLR (low density lipoprotein receptor)
- LIME1 (Lck interacting transmembrane adaptor 1)
- LMOD1 (leiomodin 1)
- MMP1 (matrix metallopeptidase 1)
- MMP10 (matrix metallopeptidase 10)
- MT1E (metallothionein 1E)
- MT1F (metallothionein 1F)
- MT1H (metallothionein 1H)
- MT1HL1 (metallothionein 1H like 1)
- MT1M (metallothionein 1M)
- MT1X (metallothionein 1X)
- MT2A (metallothionein 2A)
- MYL4 (myosin light chain 4)
- N4BP1 (NEDD4 binding protein 1)
- N4BP2L2 (NEDD4 binding protein 2 like 2)
- NEAT1 (nuclear paraspeckle assembly transcript 1)
- NEK3 (NIMA related kinase 3)
- NUPR1 (nuclear protein 1, transcriptional regulator)
- OAS2 (2'-5'-oligoadenylate synthetase 2)
- OASL (2'-5'-oligoadenylate synthetase like)
- OVGP1 (oviductal glycoprotein 1)
- PIK3R3 (phosphoinositide-3-kinase regulatory subunit 3)
- PIM1 (Pim-1 proto-oncogene, serine/threonine kinase)
- PLEKHF1 (pleckstrin homology and FYVE domain containing 1)
- PMAIP1 (phorbol-12-myristate-13-acetate-induced protein 1)
- PPP1R15A (protein phosphatase 1 regulatory subunit 15A)
- PTPRE (protein tyrosine phosphatase receptor type E)
- QSER1 (glutamine and serine rich 1)
- RGS4 (regulator of G protein signaling 4)
- RND3 (Rho family GTPase 3)
- RNF126P1 (ring finger protein 126 pseudogene 1)
- RRAGC (Ras related GTP binding C)
- SAT1 (spermidine/spermine N1-acetyltransferase 1)
- SAYSD1 (SAYSVFN motif domain containing 1)
- SLC12A5 (solute carrier family 12 member 5)
- SLC1A4 (solute carrier family 1 member 4)
- SLC30A1 (solute carrier family 30 member 1)
- SLC6A20 (solute carrier family 6 member 20)
- SLC7A11 (solute carrier family 7 member 11)
- SLC7A7 (solute carrier family 7 member 7)
- SQSTM1 (sequestosome 1)
- ST6GALNAC2 (ST6 N-acetylgalactosaminide alpha-2,6-sialyltransferase 2)
- STX3 (syntaxin 3)
- SUGP1 (SURP and G-patch domain containing 1)
- SYNE3 (spectrin repeat containing nuclear envelope family member 3)
- SYT1 (synaptotagmin 1)
- TMEM135 (transmembrane protein 135)
- TPP1 (tripeptidyl peptidase 1)
- TRIB3 (tribbles pseudokinase 3)
- ZBTB20 (zinc finger and BTB domain containing 20)
- ZFHX2 (zinc finger homeobox 2)
- ZFP36L1 (ZFP36 like 1 zinc finger CCCH-type)
- ZMYM5 (zinc finger MYM-type containing 5)
- ZNF165 (zinc finger protein 165)
- ZNF358 (zinc finger protein 358)

Decreased expression (99):
- ADAT1 (adenosine deaminase tRNA specific 1)
- ALAS1 (5'-aminolevulinate synthase 1)
- ANAPC2 (anaphase promoting complex subunit 2)
- ATP8B2 (ATPase phospholipid transporting 8B2)
- BCL2A1 (BCL2 related protein A1)
- BDNF (brain derived neurotrophic factor)
- C1GALT1C1 (C1GALT1 specific chaperone 1)
- CCS (copper chaperone for superoxide dismutase)
- CDKN2AIP (CDKN2A interacting protein)
- CEMIP2 (cell migration inducing hyaluronidase 2)
- CHMP1A (charged multivesicular body protein 1A)
- CHST12 (carbohydrate sulfotransferase 12)
- COA4 (cytochrome c oxidase assembly factor 4 homolog)
- CRADD (CARD and death domain containing adaptor protein)
- CTNNBL1 (catenin beta like 1)
- DCLRE1A (DNA cross-link repair 1A)
- DDX31 (DEAD-box helicase 31)
- DDX54 (DEAD-box helicase 54)
- DDX60 (DExD/H-box helicase 60)
- DMBT1 (deleted in malignant brain tumors 1)
- E2F8 (E2F transcription factor 8)
- EDC4 (enhancer of mRNA decapping 4)
- EEF2KMT (eukaryotic elongation factor 2 lysine methyltransferase)
- ERCC5 (ERCC excision repair 5, endonuclease)
- EVL (Enah/Vasp-like)
- GBX2 (gastrulation brain homeobox 2)
- GEMIN4 (gem nuclear organelle associated protein 4)
- GID4 (GID complex subunit 4 homolog)
- GLT8D2 (glycosyltransferase 8 domain containing 2)
- GPR176 (G protein-coupled receptor 176)
- GPRC5A (G protein-coupled receptor class C group 5 member A)
- GRWD1 (glutamate rich WD repeat containing 1)
- GTF2F2 (general transcription factor IIF subunit 2)
- HAS2 (hyaluronan synthase 2)
- HOXB13 (homeobox B13)
- HPS6 (HPS6 biogenesis of lysosomal organelles complex 2 subunit 3)
- IFIT5 (interferon induced protein with tetratricopeptide repeats 5)
- IRS1 (insulin receptor substrate 1)
- ITGB2 (integrin subunit beta 2)
- JMJD4 (jumonji domain containing 4)
- JUNB (JunB proto-oncogene, AP-1 transcription factor subunit)
- KATNIP (katanin interacting protein)
- KDM5C (lysine demethylase 5C)
- KIAA1549L (KIAA1549 like)
- LRRC20 (leucine rich repeat containing 20)
- LZTR1 (leucine zipper like post translational regulator 1)
- MALL (mal, T cell differentiation protein like)
- MCM10 (minichromosome maintenance 10 replication initiation factor)
- MITF (melanocyte inducing transcription factor)
- MOB3B (MOB kinase activator 3B)
- MPC1 (mitochondrial pyruvate carrier 1)
- MTERF1 (mitochondrial transcription termination factor 1)
- MYBBP1A (MYB binding protein 1a)
- NAA15 (N-alpha-acetyltransferase 15, NatA auxiliary subunit)
- NAGPA (N-acetylglucosamine-1-phosphodiester alpha-N-acetylglucosaminidase)
- NBEAL2 (neurobeachin like 2)
- NFS1 (NFS1 cysteine desulfurase)
- NOP2 (NOP2 nucleolar protein)
- NPDC1 (neural proliferation, differentiation and control 1)
- NUBP2 (NUBP iron-sulfur cluster assembly factor 2, cytosolic)
- OXTR (oxytocin receptor)
- PARD6A (par-6 family cell polarity regulator alpha)
- PDLIM2 (PDZ and LIM domain 2)
- PGCKA1 (PDCD10 and GCKIII kinases associated 1)
- PHF10 (PHD finger protein 10)
- PIM2 (Pim-2 proto-oncogene, serine/threonine kinase)
- PMEPA1 (prostate transmembrane protein, androgen induced 1)
- POLA2 (DNA polymerase alpha 2, accessory subunit)
- PPAT (phosphoribosyl pyrophosphate amidotransferase)
- PPFIA3 (PPFI scaffold protein A3)
- PRAME (PRAME nuclear receptor transcriptional regulator)
- PRICKLE3 (prickle planar cell polarity protein 3)
- PRRG2 (proline rich and Gla domain 2)
- PRSS8 (serine protease 8)
- PTK7 (protein tyrosine kinase 7 (inactive))
- PUM3 (pumilio RNA binding family member 3)
- PWP2 (PWP2 small subunit processome component)
- PYCARD (PYD and CARD domain containing)
- RTL8A (retrotransposon Gag like 8A)
- RUSC2 (RUN and SH3 domain containing 2)
- SCYL2 (SCY1 like pseudokinase 2)
- SLC1A3 (solute carrier family 1 member 3)
- SLC37A1 (solute carrier family 37 member 1)
- SLC39A7 (solute carrier family 39 member 7)
- SYNPO (synaptopodin)
- TAF15 (TATA-box binding protein associated factor 15)
- TFRC (transferrin receptor)
- THAP7 (THAP domain containing 7)
- TIMM22 (translocase of inner mitochondrial membrane 22)
- TMOD3 (tropomodulin 3)
- UCK2 (uridine-cytidine kinase 2)
- USP18 (ubiquitin specific peptidase 18)
- UTP20 (UTP20 small subunit processome component)
- WDR5B (WD repeat domain 5B)
- WNT7A (Wnt family member 7A)
- ZC3H12A (zinc finger CCCH-type containing 12A)
- ZC4H2 (zinc finger C4H2-type containing)
- ZDHHC11 (zDHHC palmitoyltransferase 11)
- ZNF177 (zinc finger protein 177)

Gene set: mefloquine-2048
